# Effect Bb608 Hnscc Line GSE78178 1

Organism: Homo sapiens
Source: Enrichr library RNAseq Automatic GEO Signatures Human
Set type: genes differentially expressed between conditions of a GEO RNA-seq study

Up-regulated or higher (250):
CNN2, H3C7, NACC2, ZC3H4, H2AC13, DLG5, PRPF8, NT5DC2, H3C10, KMT2A, MYH9, RUNX1, AHNAK, CASKIN2, H3C1, TNRC6A, TRERF1, SMARCA4, POLR2J4, CARD10, H2AC20, HDAC2, H2BC15, MDC1, PHC1P1,
H2BC7, H2AC14, TUBG2, KDM2B, PRKDC, ROCK2, ATP5MF-PTCD1, IPO4, KAT6B, TLN1, PLPP6, ATR, SRRT, PRR11, H2BC10, H4C13, URB1, EP400, VWA8, POLR1A, H2AC15, MORN1, HNRNPH3, SMARCAL1, CHAMP1,
NFIC, H2BC5, SNRNP200, UTP20, GCOM1, UBE4B, MYOF, INTS1, RP11-613M10.8, H1-5, H2BC11, SF3A2, H2BC18, PFAS, CIT, USP13, INTS11, UQCRFS1P1, H2BC3, ADGRL1, INCENP, HERC3, SHANK2, ADAMTS13, H3C12,
MED24, H3C4, H2AC21, ABCC1, CAD, CCNF, TRRAP, EIF4G1, GNA11, H1-2, CARM1, IREB2, H1-1, SETD1B, H2BP1, SMPD4, TRIM27, H3C8, EIF3C, CDT1, TBC1D10B, EIF3G, RNF40, KMT2D, KAT6A,
HCFC1, PHF12, VAC14, ARL6IP4, WWC1, PMS2P9, H4C16, TMED7-TICAM2, KRT18, TIMM21, PXDN, MINK1, ZNF507, FBXL14, H3C11, H3C2, MRPS34, ARHGAP11A, DLG1, PRR12, H2AC18, H2AC8, ATG2B, UBR4, H2BC8,
H3C14, XXBAC-BPG246D15.9, BCL9L, THADA, PTPRF, H3C15, HUWE1, ARID1A, DBN1, AP3D1, VMP1, OVOL2, H2BC6, H2BC17, STUB1, TOP2B, H2AC16, BRIP1, FAT2, PI4KA, H1-4, H4C4, CLPTM1, TCOF1, SNX17,
AGAP1, COG4, SYMPK, RPTOR, H1-3, PTPRS, RP1-34B20.21, RFTN1, LARP4B, PCYOX1L, ZNF514, SRM, SART1, DYNC1H1, HSPA1B, PPP1R26, SBNO1, FANCF, H2BC26, LMNB2, H4C2, TRMT1L, EHMT1, LRBA, H4C1,
TFAP2A, SPTBN1, PPP1R10, RP11-287D1.3, H2AC6, RAD50, NPY4R2, UTRN, KIF18B, PARP12, LPCAT1, H2AC11, VPS18, ESPL1, ARL2-SNX15, B9D2, PRR5-ARHGAP8, MKI67, H2AC12, EHD2, LOC102724560, PLK1, DIDO1, FAM171A1, FLII,
PLEC, AGAP9, FUS, WDR81, GTF3C1, PPL, INPPL1, UHRF1, EPHB4, SIN3A, PRRC2A, PTPRU, TTLL11, LEMD3, ITPR3, FJX1, FLNA, MRPL12, ARID2, ILF3, NDUFC2-KCTD14, UBE2L5, H3C3, GUSBP5, TBC1D22A,
DOT1L, HERC2, H2AC17, HSPA6, MRPL51, H2BC9, H2BC21, GAS1, NCAPD3, BRCA2, BRD3, SERINC2, PPP1R13L, H2BC4, MTOR, RP11-500M8.7, CUL3, UBR3, AP003419.11, PARS2, TONSL, H2AC4, H2BC14, FPGS, B4GAT1

Down-regulated or lower (250):
ABL2 ADM AHR AKR1C1 ANKRD37 ARC ARL4A ARL4D ARL5B ARRDC3 ARRDC4 ATF3 ATF4 B2M B3GNT2 B3GNT5 BACH1 BAG1 BCL6 BHLHE40 BIRC3 BTG1 BTG2 C3orf52 CCL20
CCN2 CCN3 CCNA1 CCNL1 CD274 CD55 CD59 CD83 CDC42EP3 CDKN1A CEMIP2 CH507-42P11.8 CHAC1 CHCHD7 CHD2 CLCF1 CRISPLD2 CSF3 CSPG4P12 CSRNP1 CSRP2 CTSV CXCL3 CXCL8 DDIT3
DDIT4 DENND2C DLC1 DNAJB9 DUSP1 DUSP10 DUSP2 DUSP4 DUSP5 DUSP6 DUSP8 EFNB2 EGR1 EGR3 EMP1 ENC1 EPHA4 EREG ERN1 ERRFI1 ETS2 ETV3 FAM107B FAM110C FAM149B1
FAM20A FERMT2 FOS FOSB GABARAPL1 GADD45A GADD45B GAN GBP1 GCSAM GJB2 GLUL GPATCH2L HBEGF HERPUD1 HHEX HMGCR HMGCS1 HSPA2 HYCC1 ID2 IER3 IFRD1 IL11 IL1A
IL33R IL36G INSIG1 IRF1 IRF6 ISG20 ITGA5 ITPKC ITPRIP JAG1 JUN KCNJ2 KCNK5 KDM3A KDM7A KIAA0040 KIAA1191 KLF10 KLF3 KLF4 KLF6 KLHL15 KRT16 LDLR LIF
LMBR1L LPIN1 LRATD2 LSMEM1 MAFB MAFF MAP1LC3B MAP3K8 MAST4 MCL1 MFSD2A MIR9-1HG MOAP1 MOB3C MSX2 MXD1 MYLIP NAMPT NDRG1 NEDD9 NEU1 NFE2L3 NFIL3 NFKBIZ NKX3-1
NPIPP1 NR4A1 NRIP1 NUDT4 NXF1 ODC1 OSER1 OVOL1 PDK1 PGF PHLDB2 PIGA PIM1 PLAUR PLCXD2 PLK3 PLPP3 PMAIP1 PNP PNRC1 POLR2J2 PPP1R15A PPP1R15B PRDM1 PTGER4
PTGS2 RABGGTB RASD1 RASGEF1B RBBP6 RGMB RGS16 RGS2 RHOB RHOV RND1 RND3 RORA RP1-131F15.2 RP11-342F17.1 RSRC2 RSRP1 SAT1 SDC4 SEMA7A SERPINA10 SERTAD2 SESN2 SESN3 SGK1
SGMS2 SGPP2 SLC25A25 SLC2A3 SLC30A1 SLC6A10P SLC7A11 SMOX SNAI2 SOCS3 SOCS6 SP6 SPRY2 SPRY4 SPSB1 ST3GAL1 STARD4 STARD5 STC1 STC2 SYS1 TBX3 TCF7 TENT5A TENT5B
TENT5C TGFA TIMP3 TIPARP TMEM171 TNFAIP3 TNFSF9 TOB1 TRIB1 TUBB2A TUFT1 TXNIP UBC ULBP1 ULBP2 USP53 VAMP1 VEGFA XBP1 YOD1 ZCCHC24 ZFAND5 ZNF10 ZNF697 ZNF92

Study: GSE78178
